Organism: Homo sapiens
Source: Harmonizome dataset LINCS L1000 CMAP Chemical Perturbation Consensus Signatures
Set type: small molecule perturbation
Association: gene-small molecule associations by differential expression of gene following small molecule perturbation
Measurement: gene expression by L1000 assay

Increased expression (268):
STRA6, CCL22, PODNL1, TMEM143, PFKFB4, NPY6RP, PIK3C2B, DIPK2B, SERTAD3, GGT5, TRAF1, MAP3K12, FHOD1, PDK3, CTSC, SNF8, ANKRD40, SCCPDH, IFT22, MRE11, PCDHB1, MXD4, DOCK1, PDZK1, GRM4,
RBMS2, RPL13P5, LAGE3, PSMC4, COPZ2, JPT2, MYCNOS, MAGEA10, VPS53, NEK9, MKRN3, LUZP4, PCDHA5, HLA-DRB6, SLC66A3, COL11A2, SLC12A7, SLC5A5, ISYNA1, TSPAN1, WIF1, KLHL1, SMG9, IL17RC, GJB4,
RPL36AL, THBS3, ADPRH, PDCD6, MBTD1, POLG2, AKAP13, HOXC11, CST6, RASGRF1, AP2B1, MED12, SHOX, BATF, FOXD1, MAP4K1, GRIK4, HTR1B, RPL32, C3orf36, LY6E, SLC14A2, FAT1, ATXN2, PRDM13,
TRNAU1AP, ATP5PO, FLVCR2, LY6G5C, FHIP2B, SCD, H2AC14, MT4, CIDEA, WNT16, DHX58, DLX6, CEACAM4, ATP8B1, PLCG1, CDR1, KANSL3, FOXC1, PIGT, GRPR, SLC6A7, CHRNA6, MREG, LTBP2, ITGA10,
H2BC3, RPL10, RAB21, ARHGEF15, TAF6L, RORC, ADCY6, KCNJ9, PTGIR, BMPR2, SLC34A2, ALDH18A1, FXYD5, INVS, FKBP4, DCHS2, GRIN2C, IL22RA1, H2AJ, NAP1L1, MIA, OR5I1, FTO, ETHE1, CD80,
CYBRD1, RNF39, ABCD1, ADAM11, NIPAL2, COL1A1, ACSF2, APOD, TPI1, ATP12A, ACE, ANKZF1, QPCTL, LCAT, IKZF2, RFTN1, SLC35G2, HRH3, SLC7A6, HEXA-AS1, HOXA11, HOXB7, HNF1B, SERHL2, PCDHGB5,
RIMS2, MID2, CDK2, HDAC11, RNF185, CHRNA9, CEP250, EEA1, ZNF701, KCNAB3, PMS2P5, FGFR1, NAA10, LRP1, COL9A3, POU2F1, MATN1, PON2, CBX8, WBP11, MAP3K19, CDCA4, CCNK, OR2C1, SEMA3G,
APOE, H2BC15, GMIP, THRB, MRTFB, DNAAF11, TARBP2, ZCWPW1, ASIC2, SFTPA2, SLC17A5, ADORA3, CBR3, ASH1L, AGRP, ART1, MXRA5, RBPJL, ARHGEF38, FRMD1, METTL16, H2AC13, AP1B1, CA8, QPRT,
RARRES1, SLC67A1-AS, SYNPO, ARHGEF5, ADAT1, CCT8, SLC16A10, SFTPB, LYPLA2, OR2F1, ZNF221, FASN, APEX2, ECH1, ABCA4, ALDH3B2, MBTPS2, UPF3B, ZMYND8, MFSD11, HMGCL, SLC46A3, TGIF2, ELN, NUDT18,
DHX8, BMP1, HAUS2, CEP112, TPBG, SCIN, SCNN1B, SYNGR2, SLCO2A1, F2RL2, XRCC2, ZNF587, BIRC3, FGD6, TLK1, FGF1, PHC1, SPOP, LENEP, ERAP2, MC1R, TULP1, PLXNA3, TPCN1, LRCH3,
MDM4, GGTLC1, PLA2G4A, CROCC, CRYBB3, ZFHX3, LYVE1, PSMD1, DCP1A, IL9R, BMP4, QSER1, ABCG1, UBQLN2, ADAMTS12, SCARA3, DRD2, CCL17

Decreased expression (188):
CFL1, CYRIA, NAA50, SERPINB2, NLRP3, CYP7A1, CCND1, IL1RN, S100A6, ERLIN2, RTN3, DGKI, S100A12, AOAH, HNMT, APOBEC3A, SLC17A6, VPREB1, ELAVL4, MYH8, PHLDA2, FCN1, CDKN2D, TMPRSS11E, MED20,
SLC16A7, ARHGAP6, KLK10, P2RY13, CYLC2, FGF7, SH3YL1, TRIB2, ZFP36, FBXO34, ATP11B, LILRA2, TUBA1B, IL1A, CUL2, KLF2, TREM1, DSC2, TBC1D4, TUBA1C, MEST, FPR1, VPS8, JAG1, PEG3,
MMUT, ZSCAN31, YES1, KCNB1, ECSIT, NID1, EEF1A1, BCL11A, TLK2, IFRD1, NAV3, TCEAL2, RPL39, ATP5F1A, MAP3K13, BST1, ACP3, PRRG4, OTOR, TLR8, MAPK6, SERPINB1, ESM1, ASRGL1, RNF144A,
IDO1, FPR2, KCTD3, CDH15, RPIA, PPP1CC, MTERF3, GMEB1, IGLL1, MORC1, RABL3, HAND2, ST3GAL6, CTAGE1, TSBP1, CLINT1, SHISAL1, DPYSL4, NLGN4X, NCF1C, ZNF813, OBI1, NR1D2, AREG, RGN,
APC, SP4, ZBTB18, STX11, B3GALT2, ENOX2, CAMTA1, LGR4, LGALS2, FTH1, ITIH2, WT1, RASGRP2, IRF1, PADI4, KLK3, GTPBP4, TNFAIP6, ADAM30, PARP8, TTC4, PRSS8, ADCYAP1, SLC14A1, ADGRL2,
HAS1, TRMT44, TMEM121, PRF1, PDZRN4, HIVEP1, SORL1, INTS6, TXK, HAS2, PPARA, DFFB, TMEM38B, CPQ, TTC13, PI3, KLK11, HES2, PRKCI, LMNA, TSPAN4, USP1, HTR2A, CPT2, PPP3CB,
UBE2D1, ZNF202, MFSD1, CRNKL1, N4BP1, MIA2, JUN, PAK2, ASB6, CKAP4, SLC34A1, VCAM1, KCND2, RHCG, DOCK4, HBZ, CSGALNACT2, CCNE2, DUSP26, NR0B1, ALDH3A2, SRSF5, KMT5B, DLG2, ANKRD46,
RP2, GPD1L, EIF4A2, MYH3, NDUFV1, EPHX2, LILRA3, NDRG1, GADD45A, DNAH17, ZNF185, ATG101, NKX2-2

Set: BRD-K84170953
